# PRKX

Organism: Homo sapiens
Source: Enrichr library LINCS L1000 CRISPR KO Consensus Sigs
Set type: genes differentially expressed after knockdown, knockout, mutation or overexpression of the named gene
Resource: https://maayanlab.cloud/sigcom-lincs/#/Download

Up-regulated or higher (244):
GNAI2, CYBRD1, ABCC4, LXN, DHTKD1, PTGIS, HLA-DPA1, RNH1, DPEP1, DCUN1D4, CD300A, PEPD, GRK5, IRS2, GAS1, IFI44, PDHX, OAS1, PLA2G2A, BAMBI, COL11A1, GRB7, FABP4, PCK1, CTDSPL,
MDK, SERPINI1, KCNE4, ATP10D, IFITM1, PCSK1N, PCCB, CES1, FEZ1, TBC1D4, INSM1, CLMN, MCOLN1, BEX4, MEIS1, CRELD2, EAF2, ERGIC3, CARHSP1, CD209, SCD, MS4A6A, FADS1, CAMK2N1, RARRES1,
CLEC11A, SRGN, GPC4, FSTL1, ASPN, ECI2, TUBB2A, CELF2, RBM38, GREM1, C2, CHGB, FGFR2, IFI6, TOX3, CTSC, THBS2, TNFAIP3, SPG11, RPS4Y1, LGALS1, DMTF1, NCF4, NAGPA, MX2,
CXCL12, ENPP4, CD52, ARHGEF18, MMP12, CDC42EP3, TNFRSF17, FOSB, FCGR2A, ARHGEF3, NRGN, TNFSF13, DUT, HOXD10, CRIP2, TJP2, CD86, PMP22, LY96, EIF1AY, HLA-DRB1, QPRT, SCLY, CPA3, FSCN1,
ZDHHC6, ALDH1A3, SNX11, LRRFIP1, FBLN1, PBX3, MZB1, SP110, SLC31A2, LRRC15, FCGR2B, XPNPEP1, G6PD, TFAP2C, GSDME, SOAT1, JCHAIN, IFIT1, CPNE1, TRIM14, DPEP2, FCGR2C, PLN, NID1, RCAN2,
CYTIP, MOXD1, MBOAT7, TMC5, TSPAN8, IDH1, CTNNAL1, ECM2, DNAJC12, AGTR1, ISOC1, SCAND1, ZNF589, NCF2, CHKB, CST1, SERPINE2, EXT1, CPB1, TSNAX, RAB38, FOS, APIP, ADH1B, ZMYM2,
BMPR1A, SLC15A3, IFI16, CASP10, NPL, KDSR, KDM5D, MS4A4A, KLHL9, TUBA1A, TPX2, PDIA3, EVI2A, EXTL2, COLEC12, LIPA, GALNT12, JAM3, DPYD, RAMP1, SERPINF1, PMM2, SMAD3, DGKZ, FGL2,
MYRF, AKR7A3, RGS1, TNFSF4, FBP1, PLAU, MAN1C1, HSPA6, FXR1, TBX2, G3BP1, MMD, FRMD4B, BACE2, CDC20, FZD7, PLTP, CCL13, POLR1D, CCP110, PPIC, CLDND1, FADS2, EHF, TCF21,
MUC5B, HLA-DRA, GMDS, ACP5, F13A1, HACD3, SPR, MAB21L2, MFAP5, TUBB6, CLIC5, FST, GAPDH, DDX3Y, CPVL, NDUFB5, PRKAR2B, LPAR1, MYB, ADD3, PALLD, HTATIP2, DCN, TBC1D31, GPR137B,
PLCL1, CD58, APLP1, ROBO1, COL10A1, RAD23B, LYVE1, PTK2, ADAT1, PDGFRA, ZMYND8, LAPTM4B, ABCA8, CCDC92, CHN2, THBS1, IRF7, GGH, NFASC

Down-regulated or lower (247):
ADA, ADGRA3, ADGRL2, ADGRL3, ADIRF, AEBP1, AGPAT5, AKR1C2, AMIGO2, ANGPT2, ANGPTL4, ANKMY2, ARHGAP32, ASRGL1, AUTS2, BAG3, BGN, BHLHE41, BPGM, BTG1, CA12, CACNA1A, CALR, CANX, CASP2,
CAV2, CCL20, CCN3, CDH18, CDH2, CDKN2A, CHMP4A, CIT, CKB, CLEC5A, CLU, CMAS, COL7A1, COXFA4L2, CP, CPE, CRK, CRYAB, CSGALNACT1, CSRP1, CX3CL1, CX3CR1, CXCL1, CXCL2, CXCL5,
CXCR4, DDAH1, DEFA4, DHRS2, DIRAS2, DLK1, DLX5, DYNC1I1, ECHDC1, EHD3, EIF1AX, ELANE, EMP1, EPN2, EPS8, ERBB2, ERBB4, ERC1, EREG, ETS2, FABP6, FABP7, FAIM, FAM107A, FAM13A,
FAM149A, FGB, FMO3, FNDC3B, FOLR1, FXYD2, GABRP, GALNT1, GDPD5, GLS2, GNLY, GPM6B, GRAMD2B, GSTA1, HAVCR1, HMGN3, HOXC6, HSPG2, HTRA1, HYOU1, IGFBP1, IL1R1, IL1R2, IL33, INHBB,
IRAK1, KCNJ16, KHDRBS3, KLF5, KMT5B, KRAS, KRT14, KRT15, KRT17, KRT5, LDOC1, LEFTY1, LEPROTL1, LGALS3, LGR5, LMO3, LPL, LRP8, MAFB, MAMLD1, MAOB, MAP3K5, MAPK1IP1L, MAPK9, MAPKAPK2,
MATN2, MECOM, MET, MGP, MID1, MMP7, MMP9, MPRIP, MPZL2, MSX1, MT1E, MT1F, MT1G, MT1H, MT1HL1, MT1M, MT1X, MT2A, MXRA7, MYOF, NCAM1, NDRG1, NIT1, NMU, NNMT,
NOTCH2NLA, NOTCH3, NPR1, NPTX2, NRCAM, NRIP1, NRXN2, NTS, NUPR1, OPHN1, PCCA, PEG10, PERP, PGF, PHLDA1, PI3, PID1, PIN1, PLPP1, PNMA8A, POU4F1, PPL, PPP2CB, PRKX, PROM1,
PRR16, PTPRE, PTPRK, PTPRM, RAP2A, RBM7, RFC5, RGS13, RNASET2, RNF128, RNPS1, RPS6KA3, RRAGC, RTN2, RUBCNL, RYBP, S100A11, S100A2, S100A4, S100A8, SCD5, SCG5, SCGB2A1, SCNN1A, SERPINB2,
SERPINB5, SETBP1, SLC24A3, SLC25A13, SLC27A3, SLC2A10, SLC30A1, SLC37A4, SLC38A1, SLC3A1, SLC6A3, SLC7A11, SLPI, SNAP91, SORBS3, SOX17, SOX9, SREK1IP1, SRI, ST3GAL5, STC2, STK38L, STX18, TACSTD2, TARP,
TCTN2, TFPI, TGFBI, TIMP1, TIMP4, TLE1, TRAF3IP2, TRAPPC4, TRH, TRIB3, TSC22D1, TSFM, TSPAN13, TSPYL5, TUBA4A, TXNIP, UGT2B28, VAV3, VWF, WSB1, ZNF395, ZW10
